Organism: Homo sapiens
Source: Harmonizome dataset Tahoe Therapeutics Tahoe 100M Perturbation Atlas
Set type: drug perturbation
Association: gene-drug perturbation associations by differential expression of gene following drug perturbation
Measurement: gene expression by RNA-seq

Increased expression (100):
HSP90AB1, PABPC1, HSPD1, TSC22D2, HSP90AA1, HSP90B1, POTEF, NPM1, PCBP2, HNRNPA2B1, TPM3, HNRNPU, TMSB4X, ZFAND3, THBS1, DNAJC5, ACTG1, ZNF292, PTMA, NUCKS1, POLR2B, WDR43, SUPT5H, RBM39, ADAM9,
MYL6, EIF3A, HNRNPA1, ANXA2, ATP5F1B, SET, VAPA, MATR3, CALR, YBX1, QKI, PFN1, CANX, GOLGA4, TPR, PEG10, HMGB2, EEF1A1, EIF5AL1, NCKAP1, PRKDC, CCT5, ENAH, RBM25, HNRNPM,
YWHAE, CENPF, SF3B1, NAP1L1, RHEB, KPNB1, NAMPT, NOP58, EIF4G1, FNDC3B, SLC2A3, TAF1D, MKLN1, LUC7L3, PUM1, GLS2, ACSL3, HNRNPDL, TOP2A, ID2, SRP54, MEMO1, ANP32A, SFRP4, EEF2,
RLF, CCNL1, BCLAF1, TBC1D12, SERBP1, FXR1, USP3, YAP1, CTNNB1, EIF4A2, FNBP1L, PDIA6, YWHAQ, PPP4R1, HNRNPH3, RTN4, PAWR, RPL3, CCT6A, CCN2, MYH9, PSMD14, MTF2, FBXO11, PSMA6

Decreased expression (100):
- CADM2 (cell adhesion molecule 2)
- CDH6 (cadherin 6)
- COL11A1 (collagen type XI alpha 1 chain)
- IMMP2L (inner mitochondrial membrane peptidase subunit 2)
- CDH10 (cadherin 10)
- ERBB4 (erb-b2 receptor tyrosine kinase 4)
- PCLO (piccolo presynaptic cytomatrix protein)
- CTNNA2 (catenin alpha 2)
- ADGRL2 (adhesion G protein-coupled receptor L2)
- PCDH9 (protocadherin 9)
- VIM (vimentin)
- GPC3 (glypican 3)
- CTNNA3 (catenin alpha 3)
- TENM3 (teneurin transmembrane protein 3)
- RBMS3 (RNA binding motif single stranded interacting protein 3)
- HCN1 (hyperpolarization activated cyclic nucleotide gated potassium channel 1)
- ADGRV1 (adhesion G protein-coupled receptor V1)
- COL3A1 (collagen type III alpha 1 chain)
- BACH2 (BACH transcriptional regulator 2)
- TMSB10 (thymosin beta 10)
- LRRC4C (leucine rich repeat containing 4C)
- HS3ST5 (heparan sulfate-glucosamine 3-sulfotransferase 5)
- ANKRD12 (ankyrin repeat domain 12)
- COL1A2 (collagen type I alpha 2 chain)
- MEIS2 (Meis homeobox 2)
- PARD3B (par-3 family cell polarity regulator beta)
- NPAS3 (neuronal PAS domain protein 3)
- UACA (uveal autoantigen with coiled-coil domains and ankyrin repeats)
- ROBO1 (roundabout guidance receptor 1)
- SEMA3A (semaphorin 3A)
- PRELID2 (PRELI domain containing 2)
- NCAM2 (neural cell adhesion molecule 2)
- RAD51B (RAD51 paralog B)
- SLIT2 (slit guidance ligand 2)
- HMCN1 (hemicentin 1)
- PHIP (PHIP subunit of CUL4-Ring ligase complex)
- CSMD3 (CUB and Sushi multiple domains 3)
- GALNTL6 (polypeptide N-acetylgalactosaminyltransferase like 6)
- TTC28 (tetratricopeptide repeat domain 28)
- GSE1 (Gse1 coiled-coil protein)
- MDK (midkine)
- TOX (thymocyte selection associated high mobility group box)
- PCDH7 (protocadherin 7)
- WSB1 (WD repeat and SOCS box containing 1)
- H1-0 (H1.0 linker histone)
- GAPDH (glyceraldehyde-3-phosphate dehydrogenase)
- IRF2BP2 (interferon regulatory factor 2 binding protein 2)
- SORBS2 (sorbin and SH3 domain containing 2)
- USH2A (usherin)
- MED12L (mediator complex subunit 12L)
- TMTC2 (transmembrane O-mannosyltransferase targeting cadherins 2)
- TENM2 (teneurin transmembrane protein 2)
- ZC3HAV1 (zinc finger CCCH-type containing, antiviral 1)
- CDH19 (cadherin 19)
- PRKD1 (protein kinase D1)
- ZC3H12B (zinc finger CCCH-type containing 12B)
- KLHL5 (kelch like family member 5)
- PLEKHA5 (pleckstrin homology domain containing A5)
- ISG15 (ISG15 ubiquitin like modifier)
- NEBL (nebulette)
- PLPP1 (phospholipid phosphatase 1)
- KCTD16 (potassium channel tetramerization domain containing 16)
- TRPS1 (transcriptional repressor GATA binding 1)
- TPT1 (tumor protein, translationally-controlled 1)
- SOX5 (SRY-box transcription factor 5)
- DMD (dystrophin)
- FRY (FRY microtubule binding protein)
- HSPB1 (heat shock protein family B (small) member 1)
- SAMD4A (sterile alpha motif domain containing 4A)
- CCDC102B (coiled-coil domain containing 102B)
- PLEKHG1 (pleckstrin homology and RhoGEF domain containing G1)
- ARHGAP15 (Rho GTPase activating protein 15)
- SCD (stearoyl-CoA desaturase)
- ARHGAP24 (Rho GTPase activating protein 24)
- CUX1 (cut like homeobox 1)
- USP25 (ubiquitin specific peptidase 25)
- GREB1L (GREB1 like retinoic acid receptor coactivator)
- MTHFD1L (methylenetetrahydrofolate dehydrogenase (NADP+ dependent) 1 like)
- VPS13B (vacuolar protein sorting 13 homolog B)
- LYST (lysosomal trafficking regulator)
- MEF2C (myocyte enhancer factor 2C)
- RASAL2 (RAS protein activator like 2)
- HMGA2 (high mobility group AT-hook 2)
- SLC5A3 (solute carrier family 5 member 3)
- NHSL1 (NHS like 1)
- RPS8 (ribosomal protein S8)
- LPIN2 (lipin 2)
- ZNF385D (zinc finger protein 385D)
- GULP1 (GULP PTB domain containing engulfment adaptor 1)
- SIK2 (salt inducible kinase 2)
- DNAH14 (dynein axonemal heavy chain 14)
- PDE4D (phosphodiesterase 4D)
- APOE (apolipoprotein E)
- EIF4G3 (eukaryotic translation initiation factor 4 gamma 3)
- DENND5B (DENN domain containing 5B)
- PNRC1 (proline rich nuclear receptor coactivator 1)
- PALLD (palladin, cytoskeletal associated protein)
- MAML2 (mastermind like transcriptional coactivator 2)
- MPG (N-methylpurine DNA glycosylase)
- EPHA5 (EPH receptor A5)

Set: Fedratinib (hydrochloride hydrate)_NCI-H661
Fedratinib (hydrochloride hydrate) perturbation in NCI-H661 cell line (Tahoe Therapeutics)
